Organism: Homo sapiens
Source: Enrichr library RummaGEO DrugPerturbations 2025
Set type: genes differentially expressed after treatment with a drug or compound
Resource: https://rummageo.com/

Up-regulated or higher (1717):
GABARAPL1, DEPTOR, SFT2D3, PPP1R9A, ZEB1, FBXL3, CCDC71L, CSRP1, OSBPL8, ARHGAP29, ZBTB20, CDK17, UAP1L1, RND3, EFL1, DENND1B, RRAGC, RBM18, HECA, TNFRSF12A, POPDC1, FBXW7, C1orf174, FOXP1, LRP1B,
PCM1, CDKN1B, CNBP, ATP2B1, KDM3A, CHD6, ACTG1, LAMP2, ID4, MAP1LC3B, SMAD9, MTO1, USP9X, XPOT, RPSA, PPP1R15B, SIKE1, TVP23B, MTX2, SP3, REPS1, WSB1, ERP44, TLCD2, GABPB1,
GTF3C3, NRCAM, RPRD1A, CLDN16, WDFY1, ZNF844, HOMER2, P4HA2, BMP2K, RSL1D1, CTNNAL1, MXD1, BBC3, CLCN3, FOSL2, AASS, ERICH2, ZNF592, SGCG, LOX, ANXA1, FEM1B, KDM5C, CPLANE1, SSX2IP,
STAT5A, COQ5, CLIC4, LUC7L, SUCLG1, CSRNP1, REST, TMED7, SLC6A15, POFUT2, STT3B, EIF3A, TAF1D, DNAJC13, PHC3, TPK1, TPD52L1, YAP1, ATP2C2, CGGBP1, ARFGEF1, ZNF277, DHX40, COL12A1, FNIP1,
GNL3, KLF5, SNX9, DDX50, MTHFD2, GARRE1, ASCC3, OTUD3, RAB39B, COBLL1, DHX34, TACC2, ARHGAP42, TAF9, CTBS, MIER3, GPAT3, RAB18, PYCR1, GKAP1, SLC4A1AP, HOXB9, ICAM1, PDE2A, EXOC2,
USP53, HIPK3, EIF2S2, ICA1L, HNRNPLL, BEX2, OPRK1, LRRC58, ITGB3, SPRED1, ZNF568, MTM1, TMEM47, RPL9, CHST3, RAB3IP, ALDH1L1, PKP4, FGFR1OP2, DLG1, ZNF44, UCHL3, CDK5RAP3, ZC3H12C, ZNF773,
PICALM, RGPD6, DDX59, TBC1D1, RAP2C, PFKFB2, IGF2BP2, DOCK3, ZNF333, IMPACT, RAD21, SETD2, SLC48A1, STK26, OSBPL2, ANAPC5, TASOR2, CCDC149, LYPD6B, FYTTD1, ATP11B, WNK1, ZNF449, FGF13, SRGAP1,
TIMM23B, ARHGEF2, PGM3, ARHGAP5, VPS8, IQCB1, TMEM87A, CFAP36, VIM, BOD1, HINT3, FGF18, ZC3H15, PROM1, RHOQ, MED12, MOSPD2, DLC1, DOCK11, SLC38A2, PRKAB1, CDC14A, CASC3, TM9SF3, NAMPT,
ZNF251, PDZD8, ATF4, ANKRD33B, TFG, CAB39, GTPBP2, LIN52, SYNE3, BCL2, COG5, RPS12, PMS1, EML6, TIPARP, AKTIP, OSER1, SGTB, SLC7A11, HSPD1, PTPRK, GPR107, SUCO, RNF19B, RAB2A,
KLF9, ADAM10, TTBK2, RALGAPA1, AKAP9, NR1D2, SPRY2, CCSER2, CCPG1, PPIL4, RBM5, H3-3B, NECAP1, SIPA1L1, ARFGAP3, GARS1, STK17B, MLLT10, BCAR3, TMPO, TPT1, DMGDH, TIMM44, KDM7A, ZNF529,
ZXDA, UGCG, ADAM9, HMGXB3, NDEL1, SLC19A1, IDH1, YPEL2, BNIP1, RMND5A, ZFP28, PARD3, VLDLR, WDR17, SEC24D, TSC22D2, CCN2, LNPEP, ZBED6, TIPRL, COASY, RICTOR, TM6SF1, PPP2CB, NUCB2,
KAT5, FHL2, DMXL2, MGAT4A, EPB41L5, TBL1XR1, TMEM38B, PDE7A, JUND, ARCN1, CACNB1, RPS27, DDIT4, RBM27, LIN54, STRN3, DNAJC3, TFCP2L1, ANXA3, RAB21, TBC1D31, TLK2, SLC1A5, GOSR2, DENND4C,
RFFL, CEBPB, TTLL7, LONRF1, SRXN1, ABCA1, NFX1, EEF1G, CPEB2, EIF4EBP1, RFK, TBC1D23, DNAJC1, USP7, LONP1, TRMT11, CEP120, MEX3C, MBIP, STK38L, AGTPBP1, EPB41L4B, SBF2, CCNL1, CAPZA2,
ZNF778, SNX2, NAPG, AKAP8L, ZNF22, HOXD3, GALNT3, MYO5B, SETD7, RASGEF1B, ARF4, CXCL3, SESN2, SRFBP1, SRGAP2C, SF3B1, RUSF1, SLC39A14, NEK7, IRF2BP2, EIF4G3, TIMM9, SEC24A, ARL13B, TANC2,
SOCS4, FRAS1, PRELID3B, IRS1, KRT10, APP, LRATD2, GNA13, RTCA, MAP1B, PPP4R2, SMURF2, DCAF10, MINDY3, EML2, ORMDL1, PCK2, DARS1, WDSUB1, PIKFYVE, AMIGO2, OCLN, TARS1, ADGRG1, ZCCHC8,
SIRT1, CNST, TMEM161B, SFTPA2, FOXN3, NEDD4, NTNG2, SENP6, HDDC2, CDPF1, OSGIN1, UBE2J1, CDC42EP3, CLASP1, NXN, BCL11B, MAPK6, NAB1, FICD, XPO5, METAP2, BLTP1, ARG2, RAB6A, HTD2,
ELAPOR2, SNX24, KYAT3, C9orf72, PTPDC1, DAAM1, ZNF516, MIER1, JAG1, REXO2, HOOK1, AZIN1, NIPSNAP2, RPS7, TPM4, RBCK1, SNAPC3, SERINC1, FAM168B, ALAS1, COPG1, CCNH, SNX13, YARS1, CTIF,
MMADHC, SCEL, DYRK2, ANAPC16, PLA2G12A, ERLEC1, PLEKHF2, FBXL5, LATS2, MDM2, SRPRA, ZC3H7A, FNBP4, RPF1, AFAP1, HYOU1, NKIRAS2, RASEF, AKR1C2, ZNF419, KIF5C, TRIM36, OPTN, FGFR1, RHOT1,
SKIL, FBXO7, HIP1, TBC1D9, GATAD1, STK24, ZFAND3, FAM169A, MMP1, MDM4, IGFN1, DNAJC25, RBM6, DGKK, RNF41, TMEM168, IGBP1, PRKAB2, AHR, MAP3K9, EIF2AK3, MTIF2, BTG3, MTMR6, EPS8,
ASAP2, DYNC1LI1, DNAJC10, IGFBP5, SLC49A4, NBPF12, KLHL12, LNX2, IGF2R, ANKRD1, YIPF5, CDC42BPA, RHOBTB3, KLF4, RAB11FIP1, RRN3, SLC1A4, EZH1, SORL1, HID1, PCNX1, JADE1, EXOSC1, PPM1B, SNX18,
MAP3K7, CCDC112, CIZ1, BRIP1, PPM1K, BRD2, RB1CC1, MFHAS1, GMPS, ZFAND5, GCC1, MRPS35, ZFR, CARS1, MKRN2, LPIN1, TMTC1, SMIM26, GNL2, SPAG9, TTC17, LARP1B, MSMO1, ZCCHC7, CAPN7,
GUCY1A2, TMEM39A, ASAP3, PRODH, TAF1, PRSS23, GMPPA, CDK13, ZBTB2, MON2, ARHGEF28, NBPF11, YIPF6, GDA, KLHL11, UNC5B, PDGFA, ASB7, UBE3A, SH3RF1, AFTPH, UBE2E2, LARP6, SPG11, MYO10,
TSPYL2, FAM184A, ZDHHC17, BRAF, MICU3, GPT2, SLC25A32, BICC1, TENT4B, MARS1, TMEM181, WARS1, NSUN7, SRGAP2B, AZIN2, LAMA4, NBEAL1, ZFAND1, TPCN1, CSRNP2, EIF3L, HERPUD1, CCNL2, TBC1D22B, CREBRF,
KAT6A, MAK16, PRPF39, TOM1L1, INPP5B, POLR3C, ATG13, NR3C1, PCSK9, NCR3LG1, PGPEP1, ARAP2, SCMH1, SSR3, TBC1D5, CRIM1, KPNA4, LYSMD3, SEC23B, SLC25A37, AFF4, PGM1, SLC3A2, DIP2B, ESCO1,
SMOX, TAX1BP1, PDE4D, LMBRD2, RNF169, TEAD1, CSDE1, MKX, SNX25, CHD1, AGAP1, TRANK1, GADD45A, SEC31A, TBC1D8, GOLGA4, CLCN7, ADO, TTC7B, FCHSD2, TRPM7, MICAL2, EIF4B, GRID1, SKIC3,
COG3, PPFIBP1, CSGALNACT2, TP53BP2, AMFR, OTUD1, BRSK1, SEPHS2, PLEKHF1, ZBTB21, MAFG, AAK1, PRPF40B, STRN, CLASP2, AFF1, SLC43A1, RIMS4, KLF11, ATG2B, SETX, FAM135A, AREG, ZNF146, PLAU,
GCNT3, PRRC1, LZTFL1, FBXO45, SLC35F6, ELL2, PIP4P2, MTMR3, SUZ12, GPCPD1, SCML1, NUDT4, FAM171B, ZNF263, SCFD1, SLC19A2, QRSL1, SDC2, GCLM, LIN7C, IFNGR1, CCDC186, SCARB2, PIP5K1A, SMG1,
CREB5, COQ10B, ALDH1L2, PRICKLE1, STK39, QKI, R3HDM2, ABCC3, RIOX2, SLC35G2, BEX4, TMEM106B, PCGF5, MXI1, KSR1, EGFR, ARPIN-AP3S2, TRPV6, EEF2, PUM3, MOV10L1, ATG14, RNF214, HIF1A, PTK2,
DYNC2H1, SHISA3, RNF152, EIF3D, SYBU, ZNF558, PELI1, PAG1, ECPAS, LITAF, NFE2L2, PPP2R5A, VDAC2, EGFL7, SMC3, USP3, RASSF8, GAB2, MDGA2, UBA5, RPL26, EIF5, MAN2A2, RABGAP1, PRKCSH,
PXDC1, ELOVL7, PABPC1L, BLZF1, BHLHE40, RPS4X, OGFRL1, SELENOS, NHSL1, SUPV3L1, CDR2, NT5C2, LPP, BUD31, CIART, SARS1, TMEM209, ADAM17, ZSWIM8, CALCB, SLC2A13, RSRC2, RAB3GAP1, CLINT1, PPP4R3A,
KIF5B, TOX4, CFAP97, FBXO30, AIMP2, TRAPPC13, TRIB3, PCGF1, YRDC, PLEKHH2, PTPRG, GFPT1, RAD52, ZBTB35, PCMTD1, RPS18, SH3BP4, UBQLN1, IRS2, UBE2H, LINGO2, PIK3C2A, RPS6KC1, ARF1, NCOA3,
RAB5A, ZNF841, HSD17B14, CDYL2, USP8, VPS11, TUBE1, THUMPD1, RAD23B, WDR26, PLPP6, WDR48, TNPO1, OSBPL1A, SOCS6, PRKCA, TTC39B, TXNRD1, RGMB, NFIL3, MARCHF5, CPE, ZNF12, CACNA2D1, TRIM24,
CCNG1, ZNF268, SH3KBP1, PCID2, DNAJA3, NUPR1, NAA30, ABCG1, TNKS2, CMTR2, LRPPRC, KRT80, WASHC2C, MERTK, SNTB1, PSAT1, PAX6, WASL, MKRN1, SPTY2D1, OCRL, JAK1, GHITM, AKR1B10, SPRY4,
VPS54, FBLL1, CCDC59, SDE2, CYSTM1, SGPL1, TNNC1, ZFP36L1, JMY, OSBPL11, LHFPL2, AKR1C1, EEA1, INTS13, SIAH1, CHKA, MPZ, CAMK2D, BLTP3B, NDRG1, SOS2, LTAP1, INHBE, MYLIP, SETDB2,
MED13, RACK1, HIVEP2, ARHGAP24, FBLIM1, CCDC50, DESI2, TNKS, FTH1, RPL5, ZCCHC4, DSC3, SEL1L3, ARHGAP35, LGALS3, KLHDC10, PMS2, FLYWCH1, ACSL3, USP1, RPS13, AFF2, CBX4, RELN, GTF2IRD1,
SPIRE1, KLF3, RIOK3, ULBP1, WDR36, FLNC, ETV5, EIF3M, TMEM192, CEP57, DUSP6, ATF6, SMAD7, APLP2, PATJ, TNFRSF21, CEBPG, NARS1, FBXO42, THAP5, RAP1GDS1, MTX3, SAMD5, WDFY2, WIPI1,
PHLDB2, FASN, FIBIN, CEBPZ, CHMP4C, DSG2, TAGLN, TAF4B, PMM2, VPS50, MEF2A, PPM1A, CDC42BPB, NAB2, SLC33A1, SIN3B, LAMP3, SYTL1, STX5, TMEM263, HCFC2, SUDS3, RYBP, XIAP, DNAJC2,
RRAS2, VAPA, CDK10, RIPK2, PLK2, AKAP17A, ANKRA2, WWC1, SACK1G, HLTF, PNPLA8, ISCU, THOC1, GAPVD1, WWC2, PROSER2, RORA, ILKAP, ATAD1, LONRF3, GCC2, HCN2, ATP8B1, SVIL, COG6,
DCLK2, COX7A2L, DIAPH2, OSBPL9, GNS, NUP58, BRWD1, TAPT1, SENP7, SIAH2, SLAIN2, EIF2A, XBP1, BTG1, FERMT2, ZBTB41, PLD6, HAPSTR1, SLC6A9, RNF6, HAX1, HEATR5A, ZNF766, ERO1B, NPM1,
ARIH2, CAV2, HMBOX1, WASHC2A, CLDN1, HEXB, CTDSPL2, EXOC1, ROCK2, ZNF217, LGALSL, AFDN, AMOTL2, GRPEL2, ID3, YJU2B, MKNK2, PTEN, ANKRD13A, PRPSAP1, WASHC4, IBTK, FOXP2, GCAT, CALCOCO2,
ENOPH1, OS9, EPRS1, PPP1R12A, SEPSECS, EPS15, APPL1, TMEM135, ZNF354A, CYTH3, ATP6V1E1, DERL1, MYL9, TNFRSF10B, ITGB1, ZZZ3, C1orf52, GOLGA8B, ADPRM, ZNF518B, MID2, ALPK1, BTBD3, ANO6, SINHCAF,
TMOD1, PKN2, RLF, ZMYM6, SEC22B, DPH7, ABCA5, TERF2IP, SEC23A, JMJD7-PLA2G4B, TWF1, USP32, GAD1, RAPGEF2, CT45A10, HES6, TRIM44, MARK3, RPLP0, DACT1, CDKN2AIP, DENND5A, CDYL, SRPK2, DUSP5,
MANBA, RAB12, KLHDC7B, PDE8A, UBR5, ZFAND2A, LCORL, ARHGAP12, USO1, PARD3B, RANBP9, FGF21, STAM, COLEC11, BCAT1, USP47, PLEKHG4, LONRF2, VCL, GNE, EIF3C, PHF3, STC2, ZIC2, TMF1,
CNIH1, MAL2, NPC1, ITPRID2, ADNP2, RPS6KA2, MINDY2, HSP90B1, TPD52, MYO9A, L3MBTL3, MED8, EYA4, PDLIM3, RASSF9, MYO15B, RNF185, CPSF2, SEC14L1, PODXL, ST6GAL1, OPHN1, ZNF502, ERN1, LIN9,
ABHD4, SPECC1, NBAS, AUH, IPO7, ZNF639, ID1, FBXL20, WDR45B, CHUK, FYN, PIK3CA, UST, TRIM2, CPEB4, SERPINE2, POLI, TRAPPC11, DUSP16, RHEB, CCR2, FHIP1A, TOM1, YBX3, ZBTB11,
SETD5, PIP4K2C, ZBTB44, TMEM41B, AMMECR1L, SPNS1, GOLPH3, YPEL5, MFGE8, UTRN, GBE1, RPL12, ALKBH3, SAT2, USP36, C5orf22, PPP3CC, BLTP3A, OGT, ITGAV, NQO1, SAMTOR, TSKU, SUPT7L, ZNG1E,
TGFBI, CRACD, MRC2, ARHGAP32, LATS1, EAF1, BET1L, TBC1D4, DCTN4, SART3, TMSB4X, CHCHD3, RHBDF1, WWC3, CLIP4, TMEM65, KIF21A, FNDC3B, CSNK2A2, APBB2, ZNF805, EPAS1, HOXD8, OSBPL6, BROX,
USP15, UFM1, EPHA2, DSE, AK6, TRIO, SCYL2, ADH5, MPST, ITPKC, RPS6, MYO1D, CLDN7, PRKCI, ARFGEF3, FOXJ3, SH3GL2, DIABLO, CEP85L, ZBTB10, POC1B, HDAC7, BEST1, TTC39C, EIF1,
LMO4, ARTN, ID2, ACBD3, IER5L, TGDS, HBS1L, MTHFD1L, AJUBA, MSTO1, DYNC1LI2, MARK1, ZMYM5, ERC2, PVR, GOPC, EDA2R, SLPI, EXOSC8, DYRK4, AAAS, RPL30, HSPBAP1, CALU, SPECC1L,
RPS15A, PPFIA1, FBN1, UPP1, RNF144B, LRRC8D, PLCG2, ADAMTS1, ACTN4, FBXW11, KLHL28, CYP51A1, CTBP2, ZNF322, ZMYM2, CYP2R1, PHF1, SERP1, MAGEA2, SPOPL, SMCHD1, PAWR, SET, PPP1R15A, SLC25A36,
YME1L1, EXOC4, MMAB, COMMD3-BMI1, ETS1, SLC22A15, ZNF770, SLC2A1, FNDC3A, DNAJB11, THAP1, RBMS3, ZNF140, PCDHB16, SQSTM1, ZNF25, ZNF711, SPON1, ATG3, MTMR2, PLCE1, SAMD8, RAPH1, GOSR1, RAD23A,
SERPINB8, RAI14, FBXO38, DOK7, HPS4, ARHGAP9, GDF15, STAG2, TES, GLS2, WAC, INTS10, DNAJB9, SREK1, RPS3A, RARB, PPARG, POLR2M, RAB32, SUPT20H, RGS20, KANSL2, PDPK1, RLIM, WRN,
ARL5B, CERS6, SLC35F2, NCKAP1, PHF2, UGDH, RNF14, RSL24D1, NCOA4, OSBPL10, JMJD1C, RAVER2, TGFA, HOOK2, NT5C3A, IFRD1, SLC38A1, GPBP1L1, AP1AR, UBA2, TXNL1, NFKBIL1, ZFYVE9, NGF, PPP1CB,
TUBB2B, RAPGEF3, PTAR1, ARMCX3, MYNN, PPP1R2, SMAD2, RRAGD, PRKAA2, ARID5B, N4BP2L2, ACTR3, COPB1, TSLP, ATE1, USP34, TCEA1, RABEP1, BDNF, SLC25A6, NADK2, PAIP1, CDC42EP1, PCDH1, SLC25A38,
ZC3H6, UGP2, PPM1E, CCNI, FLOT1, PTPRB, AHCTF1, PLAA, STARD4, FAM117B, CREBZF, POLR3D, HECTD1, TIAL1, ZUP1, C1orf21, BIN1, USP25, SNAP91, HSPA13, ANKIB1, NACA, PARD6B, SEMA3C, NMD3,
PYROXD1, BCL2L13, FAF1, VAMP4, PDS5A, N4BP2, WDR19, TMX3, NRG1, GOLGA2, BAIAP2L1, RGS3, CLCN5, CYP4F11, KLHL2, CCDC174, PELI2, SLC7A2, LEMD2, NCK1, ESRP1, RNMT, NCOA1, CANX, EEF1B2,
ETF1, ATF5, EAPP, ARL8B, MTDH, CCNT2, FOXN2, AARS1, YES1, SYF2, FAM91A1, ZPR1, GABPA, ZNF496, BNIP2, GFPT2, ZRANB1, LCN2, GSR, TMEM268, PRTG, KLC3, KCNQ5, RCBTB1, MTFR1,
CTNNA1, MTMR4, VEGFA, MYC, USP37, TJP1, LIMS1, AVL9, AKNA, BCL6, DNAH14, UHRF2, NKTR, FRY, PEX13, FLCN, ATP8A1, MORC3, TRIP11, PRG2, CD44, CD164, PTGFR, GRB10, ADM2,
BBX, RUSC2, NFKBIZ, PAXBP1, SCRN1, ZNF222, SRP72, NSD3, ORC3, PJA2, SMAD4, EIF3F, RHBDD1, ERBIN, GCLC, KLHL24, KLHL8, DSEL, RAB11FIP5, MCFD2, RNF138, RAB3IL1, RPS5, SCD, HSPA5,
LRIF1, TMCC3, DNAJB4, DDX56, MED13L, RIMOC1, CD55, MPC1, HSPA9, LTN1, ARHGAP21, DDR2, TRIM16, SLIT3, COPS3, DDIT3, ZNF550, FXR1, LIMCH1, KCMF1, CREB3L4, CCDC91, GOLGA3, SGCE, MIA3,
MBNL2, CCNB1IP1, RNF187, RPL4, C6orf89, ANKRD28, SDAD1, EEF1E1, GOLGB1, KIZ, SYDE2, ZNF391, MITF, PANK3, GORASP2, PITPNM3, H1-0, TUFT1, AKAP12, PRKD1, DYRK1A, ASNS, TMEM167B, TCF12, RCHY1,
ITPR3, PRKRA, ERFE, EDEM1, ZNF48, TSC22D3, ZNF77, CHST6, USP24, PPP1R3B, ZNF274, CRISPLD1, VEZT, PXK, PLCL1, ACAD11, ACSS3, WDR45, FTL, AKIRIN1, ZFPL1, CHAC1, TRIM37, PDHX, PIM3,
SHMT2, JDP2, ATG101, ZNF641, PLRG1, OSGIN2, PKN1, FUT1, NOAZFP, RNF19A, ACAP2, CFAP73, PBRM1, CPEB3, RAP1GAP, DOK6, LOC102724560, BIRC2, SMAD6, FHIP2A, IARS1, TAF1A, PARP8, ITCH, NRBF2,
FAM110C, PDGFC, ERLIN1, TSC1, MYL12A, GOLT1A, HKDC1, PTPRJ, SLC35B1, PARP6, ROCK1, PDXDC1, FARP1, G2E3, EEF1A1, MAP3K2, CCDC3, ZNF410, POLR3E, RFXANK, GADD45B, DENND4B, HRK, TAB2, TANK,
SEL1L, TBC1D15, CSNK1A1, ADGRA2, RBM39, ZNF699, HMOX1, ZNF329, DSCAM, GOLT1B, ARFGEF2, TSG101, RAB33B, ZNF83, ILRUN, ACVR2B, ANKMY2, TSTD2, DNAJB14, PPTC7, RNF125, UVRAG, TGIF1, PDGFB, NFE2L1,
ZNF441, EIF3E, NUAK2, ICA1, RDX, GTF2H3, ELP2, RGS16, SYT7, IVNS1ABP, BOD1L1, CPNE1, LMAN1, USP54, STAM2, BEND6, DNAL4, RC3H2, GDNF, IL1RAP, THOC2, PTPN11, LARS1, SLK, MED23,
ACTA2, PPARGC1A, UBXN1, BMAL1, AIG1, BHLHA15, SAMD4A, HBP1, SLFN5, ALCAM, PRNP, ZNF148, KTN1, TC2N, ACTN1, ATP6V1H, RPS8, ARRDC3, BACH2, DYM, KCTD9, NLRP4, KIF27, WDR43, MSANTD3-TMEFF1,
ZXDB, CCDC93, ZFP91, TP53, TAOK3, DGKD, ZNF451, CLIP1, RCOR3, NIBAN1, DOCK6, SLTM, FAM193B, ERRFI1, TUT4, GAN, SETD3, TRAM1, ANK2, ALS2CL, OXR1, FOXD1, STX3, PMAIP1, SLC7A1,
AHCYL1, COPA, SLCO5A1, RBM22, SMIM14, RASGRP1, HDLBP, MYCL, EPB41, NBR1, KLHDC2, MIGA1, MAPK9, ZDBF2, ATF3, PAN3, NCOR1

Down-regulated or lower (1371):
RNPEPL1 ALDH4A1 PHLDA1 DEPDC1B MYLK2 GOLGA8N CALCRL CLDN4 ENTHD1 NXT2 MLEC MARCKSL1 ZNF107 DESI2 H4C15 GSTO2 PRMT7 PCDHGC4 SZRD1 FUCA1 FAM124A SETD1B ARHGAP11A ZRSR2 RBM4B
SELENBP1 MECOM MMP15 PSMA4 KIT MYBL2 FHAD1 RTL8B GUCD1 HNRNPH2 ZNF878 KCNK2 PSMB2 DIS3L2 CERS4 H1-4 RBM41 ESCO2 SPTLC3 NREP ACOD1 TNRC18 ZNF491 PKMYT1 CDK1
LMBR1 ALDH3A1 NDC1 FEN1 DCTN5 FBXO9 CHD8 TSPAN9 GALNT11 KPNA2 PPP1CA WDR90 MAGED4 RNF26 SACK1D GOLGA8Q HCFC1 ZNF66 SFXN2 PPP1R1B IP6K2 PHETA1 TMC5 ESYT3 GINS2
PPHLN1 JPT2 BFSP2 TYMS TRIM5 CALM1 FABP5 GVQW3 ABCA7 TUBB3 ADGRG5 KIF20B ARMC9 LGALS1 RNASE12 MCM10 CALM3 METRNL ARL6IP1 NAV1 STMN3 MFNG CKS2 RBM12 CCDC138
ZNRF3 OTOGL SMIM8 NUP50 ARL6IP5 TAOK2 UQCR10 JUP NLGN3 FRMD8 CXXC4 PRORP CCNB2 F11R TDRD6 TBCD PAPSS2 ZDHHC11 TNS1 ENTPD7 GCNT2 SEMA3F TROAP UBTF ATP2A3
TMX4 VAMP1 TOP2A EPHA5 CRYBG1 TNS2 PCDHB11 RAVER1 ADCY6 H2BC26 XXYLT1 FOXJ1 DNMBP CD276 GLDC SCNN1A FZD9 NOS1AP PROC FBXL18 VCAN PSD4 USP5 ABCA2 CHAF1A
NCLN SUMO2 H2BC18 CBX5 TRERF1 ANKFY1 CRYZ TIMM8B XRCC6 TGM2 RAPGEFL1 STARD13 EEF2K TARDBP FHDC1 UBL4A MC1R SEMA6A SLC7A8 FLRT3 PLEC NDUFS5 TACSTD2 UBB SMARCC2
SFXN5 SORBS2 ULBP3 CCNB1 KANSL1 LRRC8C VCP SRP14 SLITRK5 RAB8A ASPM GEMIN6 H2AC11 ZMYND8 ZNF326 SNRNP25 RPL36AL SLC16A2 TFPI SPDYE6 ZFHX2 PLGLB1 SNRPE ZRANB2 SEMA6C
VASH2 ZBTB7A ENTREP3 STS UBE2C SDC1 NOSTRIN STK39 PSMD1 TCTN3 H1-2 CD9 ZACN RUNX3 ACAP3 RNF207 SH3D19 CTNNB1 TRIP13 ATP6V0A1 SLC44A2 SLC6A6 LRRC45 YWHAQ RBBP7
AGO2 TCTA PWWP3A LHX4 GYS1 SOAT2 POC1B-GALNT4 TMSB15B SELENON FKBP11 MALT1 ZBED1 H3-3B ABHD15 CLDN11 ENO1 ILF3 SLC46A1 ZNF100 VKORC1L1 C18orf54 DIDO1 GJA1 SLC27A4 HOXA7
PIK3R2 CNPY4 GOLGA8O EXOSC2 PRDM11 SH2B1 NAGA TNFRSF25 SS18L2 MNS1 CD24 SLC25A13 S1PR3 MEX3A FMN1 ENTPD1 GREB1 CIP2A RERE ZCCHC17 CDK2 SNRPD3 FUS MCM7 STEAP3
CARS2 IRGQ DUS4L-BCAP29 CCDC77 ERV3-1 SUPT16H TMEM109 KCNAB3 STRIP2 CDK2AP1 MUC5B COA1 SLC35A4 B4GALNT1 WDR33 RAB3B SLC36A4 TRMU BIRC5 USB1 SLC4A8 PXDN SYK H2BC17 PRR12
TUBB4B QSER1 COLGALT1 CDC25A CEBPZOS RPSA2 MRPS25 ELOVL6 KCNJ1 RNPEP TTC28 DHCR24 GOLGA8R B4GALNT4 SLC43A2 STIP1 MXD4 DBNL FZD4 H2BC5 SKA2 NR4A2 ANK3 PKIA GPR157
DNAH3 LRFN1 FOXRED2 JPT1 CNNM3 H2AC4 MMP16 KRT8 PRXL2B CCND2 GEMIN4 ALPG EXTL2 LRRTM4 EIF4G1 CHD4 SBK1 LBR CERK ADAM8 GM2A NDUFB2 NIBAN2 PAQR4 EIF5B
WNK2 NCAPD3 TP53INP2 HLA-DMA ARID3A ZC3H4 EIF4E2 RSKR MPP2 DNHD1 UHRF1 POLK GALNT2 COL9A3 PMPCA H3C13 ANKRD9 HMGN2 DPYSL2 FBN3 PABPN1 BCHE ATP6V0E1 POLR3H DYNC2I2
BCAP31 NUDT1 HSPA1B CKB AGPS FUBP1 MUC20 IKBKE TOR3A B4GAT1 CENPE SMTN DNAAF10 RASA3 GAS2L1 MSN GPRC5B B3GNT5 RAN RBBP4 FAM217B EPHB3 FBXW10B PCDH20 HELLS
PSME3 XYLT2 LGR4 PTGES3 DLGAP1 DGCR2 SIPA1L3 EIF5AL1 AP5M1 CRISPLD2 SEMA3A MYCBP UBE2K ZNF512 DHX9 FBN2 AURKB WDR77 GBP4 ANGPTL1 MRPL35 CA12 MFAP1 HMGA2 PTCH2
PPFIA2 LSM4 CDCA5 NPPC SPATA31G1 NCALD RCC1 P2RY2 ATP5IF1 CUEDC1 ESPN CDH6 EIF2AK2 LGR5 ASXL3 UGT8 SLC25A10 VPS72 MYB UBE2L3 NT5DC2 HYAL2 PGRMC1 PTMA ADGRF1
CENPX RCAN3 TSPAN14 CASP2 PFAS LUC7L3 RAB36 IRF9 RBFOX2 CD81 DNALI1 UBL5 UXT MRPL51 CEP78 ZNF718 ADISSP PLK1 TLR6 KIFC1 STMN1 ANKRD36C PSMB3 MKI67 SOD1
CYB5R3 PRDX4 DLGAP5 ETNK1 ZNF276 PEAK1 SCARA3 KSR2 BPHL PSMA7 SOX13 H2AZ2 SRSF3 GAS6 ARHGDIA TAF12 ALYREF PET100 SLC39A1 OMD ATP5MC1 WDCP MOB1A NFATC2IP FSIP2
TP53AIP1 B3GAT3 RFX5 ARHGAP11B THOP1 DDX5 DNAH8 TMT1B EHD1 ATP2B4 VOPP1 SACK1H TFDP1 GNG11 TUBA1A NEK6 ERLN PRDM15 TPCN2 NPFFR1 TIMP2 NEMP1 SFPQ TRPV1 TMEM14A
TTYH3 KCTD2 NDUFA2 DPP3 SPTBN2 PCDH18 POLE PSMA2 TMEM97 KIF11 POMT2 MAPRE1 TMT1A UCP2 EED SLC2A12 PCF11 ATP6V0E2 FTSJ3 TAGLN2 THBS1 MEN1 CCDC34 PHTF1 HIC2
TTR ZDHHC16 RPAP2 PRKCA COL7A1 HDAC8 CCNYL1 ITGB1BP2 LRRC8A PRIMA1 CCDC136 FAABTP MYL6 ELOVL3 DAG1 PCLAF SFT2D2 CDKN2C GXYLT1 PBX1 C6orf132 BTN3A1 PSMD12 NRM RPS26
CYB561A3 ISLR MCM4 ZNF552 WNT11 HDGF NETO2 ANXA2 KNL1 TSPYL4 SCGB2A1 BASP1 ZNF117 SUFU EPN3 RHOBTB1 PIGN LRRC17 CIC NUTF2 RPL3L SESN3 NOTCH1 TONSL ALPP
ASPNAT PPP1R14B NYNRIN RBMX PROM2 ZNF708 PCYOX1 AHSA1 SLC14A2 TOMM40L NUTM2E PGAM4 ACTR2 GTF3C2 GPR85 ARRDC4 DNAH6 POMK KLHL14 DNAH7 DIPK1A OLFM1 PSMA3 CENPP UBA1
SH3BP2 CASTOR2 KATNAL2 INSYN2A C4orf46 HNRNPM EGR3 FBXL19 SLC6A12 NR4A1 XRCC2 TNFSF15 NAA38 APRT TCTN2 MGST2 NUP214 SCRT1 ASF1B BRI3BP PCNT DIAPH1 CCND1 SSH2 RBM38
LPCAT1 TM7SF3 TK1 PAICS LMNB2 LOC102724652 PTGER3 PYDC1 PRDX2 POFUT1 EPHA3 HSBP1 HSPE1 C13orf46 PFDN6 NPRL2 RPL7L1 RPRD2 CDH24 PGK1 SDF2 PRAME TMPRSS2 BUB1B TPM3
KIF20A RXRA PTCHD1 NTS POP5 DNAJC9 SOAT1 CHST2 CCDC157 ST3GAL2 FOXM1 ITGA10 VAV3 TNS3 BSCL2 RAB33B PPP2R5D ESRRB GOLGA8K NEDD8 EFR3B DEGS1 KCNMB4 REEP1 ZNF195
AGPAT2 PEBP1 CYTH1 SLC16A10 CCNJL CSTF3 TOM1L2 ONECUT2 RNFT2 SHMT1 TPI1 SOX9 CFAP44 CBR4 SLC25A15 TSPYL1 BAIAP2L2 GPR153 GP1BA FANCA AP2M1 ANXA6 DTYMK SPCS3 PXMP4
TAS2R10 FANCD2 SLC19A1 PLEKHG4B GINS1 ANPEP RD3 LARGE2 ZMIZ1 GDF11 NTHL1 LRP8 CHST12 IP6K3 PLCH1 BDH2 LAG3 LRRC20 CENPF MLXIP EIF1AX LDB2 ZNF714 TMEM273 ICMT
MSH2 PHB1 GRWD1 C1orf226 XPR1 BRIP1 PRR15L UBE2N NOVA1 HSP90AB1 G3BP1 LIX1 SUGT1 TCF7L2 NCEH1 RECQL4 GALNT5 FCHO1 SLC6A16 FRK LAMA5 BOC RALGPS1 SACK1E AHCY
PPIF EFTUD2 ZWINT GASK1A TSPAN3 PYGO2 SLC25A23 LMNB1 DIXDC1 NIPAL1 PCNA FARP2 METTL3 ZFC3H1 ATXN7L1 TTF2 MOGS PCDHGC3 CPT2 GPRASP1 SLC39A10 SPC25 CARD10 BLACAT1 NCAPH
PTMS VASN IFNAR1 SRSF2 ARHGEF39 HMGN3 CDC42BPG NHERF2 EIF4A1 FKBP1A MUC19 HSP90AA1 SYNJ2BP EIF4EBP2 GDPD5 HMOX2 AK1 PRSS2 NCOA5 RANBP1 SLC25A45 RRM1 NEU3 TFDP2 DDX6
SLC34A2 TM2D2 IFIT1 MVK CCDC187 IGSF9 SAMHD1 ZCCHC12 ZNF681 PCDHB5 EIF4G2 HDAC9 NME1 ABCB9 ZNF207 TMEM201 GPRIN1 BEND3 CDCA8 ZFTA ADAM22 DAB2IP ANKRD36B COX20 TCIM
SRP9 PARP1 CTNND1 C14orf132 DNAJC5 INCENP GRM4 SEMA4B SLC35D1 ZC3HAV1 TP53I3 CPSF6 PLEKHD1 HOXA13 NXPE3 PLEKHB1 TGFBR2 TMSB10 TMEM237 CELSR2 OXTR CAPN1 PDE11A DBI NAP1L4
ANKRD36 CENPO SIX1 WNT2B UBAP2L FOLH1 UBAP1L MBOAT7 NLGN2 GEN1 GALNT6 TP73 SCAMP5 EMP2 ADAMTS7 GNPDA1 TUBB6 PEDS1 ATP10D CDK5 IQCE BCL2L12 TICRR E2F2 SALL2
EHF MCM3 ZNF551 ZNF789 NBPF20 SF3B3 GHRL FYB2 ITGB1BP1 ARMH4 FAM89B NRG4 TRIM14 ACLY NES TET1 HES2 NMU PEX11A TMA7 AP1S3 C1GALT1C1 AGR2 IGFBP3 ARF3
SLC38A8 ALG10B MYCN DYNLL1 NAP1L2 SRCAP FRZB KRT5 ALG8 CSPG5 ARL4C ANGPT1 ERVMER34-1 CXXC5 FZD5 CBX6 CENPW COX7B LMX1A KIAA1217 GNAI2 SLC27A3 NASP SREK1IP1 MYL6B
CLPTM1 NHERF1 VDAC1 MICAL3 SSUH2 TXNIP C21orf58 AHNAK KLHDC7A AGO1 VWDE POLR2F RBBP6 TMTC3 GFOD2 SLC38A12 HOXB7 SRPK1 KANK2 GTF2H2C CYB5B AMER1 ELOVL1 SMIM44 CROT
KIAA0319 TMEM74 HERC6 PPP1R10 ZNF483 H2BC21 ALG1 ATP1A4 ACADSB ERBB2 HNRNPA1 CYP2U1 POLD1 DGCR8 PPIA H3C7 SRSF1 KIF14 TACC3 TUBB TRAM2 CDCA2 AHDC1 THEM4 LRFN5
POLR1A IDI1 ADAMTS12 PIN4 MYO3B FAT1 DPF3 ATP5MF CA8 C5orf63 ITGA2 ZNF385A HNRNPU LMNA NCAPG SAPCD2 ZNF81 TM7SF2 SACS FASN ZBTB8B BCL9 PIF1 ERCC6L PIP5K1C
ZNF92 MAPK4 PPP2R1B MARVELD1 SLC29A1 ROBO2 SPC24 NCAPD2 IQSEC3 CYBA BST2 KIF26B SEMA4F LENG8 ZNF724 NOPCHAP1 NRBP2 MEGF6 HNRNPH1 PRDX1 LEPROT LFNG SNRPD2 SLC35E3 SLC5A6
RYR3 MYORG GATD3 PLCB3 H2BC4 ADORA1 DYNLL2 IL11RA MATCAP1 POLR2A COX16 NRTN PWWP3B LIMD2 BLTP2 CAPN6 DOK3 HEXD PREX2 CNOT6 ZNF605 TMEM167A B4GALT2 ZNF346 CALM2
SRRT TPGS2 SLC36A1 FIRRM DECR2 PLA2G4A MED31 SMIM30 MCM6 EPPK1 KIF18B EPN1 ASTN2 HNRNPAB TPX2 EPHB2 TOP2B FLVCR1 H2BC11 IFI44L EPB41L1 MAST3 NUP62 CKAP4 RBM14-RBM4
ADGRV1 KRT23 UNG RAB26 MICOS10 NACC2 SMC1A PHTF2 CASQ1 ZNF43 BCORL1 DROSHA TRAPPC1 RNF43 EMP1 HNRNPR FANCL DAAM2 DHFR CCNA2 AMH S100A13 IL12RB2 GINS4 AVPR1B
SOX5 ALDH18A1 TMEM107 TRIM25 RBM4 CD83 STXBP4 EFHD2 SLC2A6 TUBA1C PKM DHDDS TMEM170B ZNF519 PRH2 MYO18A HMGB1 HNRNPA3 MROH6 NUP85 MUC5AC TOB2 MICALL2 PXMP2 ZNF587B
DOLK VANGL1 MAP2K3 HTRA3 NACC1 ANAPC15 RAB40B SPATA33 CCNF P3H4 FASTKD5 SMOX MAP3K11 MAT2A THEM6 PCDHB13 GNPTAB SMARCC1 HSPB1 POLR2L LSM3 ANKRD52 TCAF1 ABCC5 PIK3R3
LRIG1 NBEAL2 RRM2 RND2 PABIR2 FADS2 CADPS SYNCRIP ACTR1A CHAF1B MPPED2 ZMYND10 BAIAP2 OGN GLTP USP14 PDK3 SNRPG SPIN4 CLN6 MEOX1 METAP1 SERPINE3 CYBC1 MFAP2
TAS2R14 ZDHHC12 NUDT3 MACC1 PTTG1 TUBA1B PGR NDUFB3 SMARCA4 CENPI ATP2A1 KCNJ5 RAB27B BCL7C HSD11B2 H2AC7 SNN ATP13A2 CILP COA3 SRGAP2 NKD1 SLC35B4 DNAAF19 H2AZ1
BAIAP3 RSPH4A INF2 GTSE1 FAT2 ANP32A SNX32 PIGM ZNF608 TATDN2 ADCY5 HSPA8 PSMD2 SPTLC2 SUB1 ESPL1 MSI2 ANKRD62 LLPH TMEM98 AGL NEK10 MRFAP1L1 SERPINB5 PCYOX1L
ST14 MGRN1 CAPN15 CCT3 ATP5MC3 MAGED1 LDHA ZNF37A LRP5 FAM32A MTURN KIF4A MAB21L4 AGPAT3 IVD DHRS2 PUS7L ZNF589 ANP32E NSDHL GRIA2 NF2 KCNK5 PCDH15 TMTC4
S100A4 OGFOD3 ELF3 PTDSS1 ADAM19 NDRG4 STON2 CD2BP2 MAML1 RNF138 REXO2 MNMIP1 FANCI ADAMTS6 NFIA UBASH3B SUV39H2 CLSPN VDAC3 AP1S2 DYSF PRKDC RUSC1 NAALADL2 IFIT2
XRCC5 CBX2 RBM8A SLC6A20 MUC16 LOXL1 TKFC MBNL3 LIMD1 HR ATP1A2 YJEFN3 ZWILCH PAX8 PODXL2 FOXP4 DDX11 CCDC134 ORC6 TOP1 TANGO6 MTARC1 ADCY8 KBTBD3 ZFHX3
POM121C TSPAN17 B4GALT5 ZNF738 SUOX BCL9L ETFB TUBB4A TIRAP FGD6 VWA1 PAPOLA ZDHHC3 MYH10 ACOT7 HMGB3 ABCB1 CHST14 JAG2 SLC16A13 ABHD2 GDPGP1 CDCA3 MMP11 KATNAL1
COL1A2 MPZL2 STXBP5L NUSAP1 YLPM1 OAZ2 NCOR2 H2AX ITGB6 EID1 ARMC3 PRDM2 REEP5 SCAI HNRNPA2B1 SLC16A3 PLIN3 KHSRP DDX23 DNAJA1 XTBD1

Gene set: GSE211151 1 V 4 PROGESTERONE HUMAN
Study: GSE211151
